Organism: Homo sapiens
Source: Harmonizome dataset Carcinogenome Chemical Perturbation Carcinogenicity Signatures
Set type: small molecule perturbation
Association: gene-small molecule perturbation associations by differential expression of gene following small molecule perturbation
Measurement: gene expression by L1000 assay

Increased expression (24):
MOK, SRC, MYLK, STIMATE, CHMP6, EVL, RPP38, LOC122526780, CIAO3, BACE2, PPARG, ABCC5, PRKCH, PEX11A, NOSIP, GATA3, CYCS, LPAR2, RFNG, GNAI1, PACSIN3, HSPA8, TFF2, POLR3D

Decreased expression (19):
- GNAS (GNAS complex locus)
- ST6GALNAC2 (ST6 N-acetylgalactosaminide alpha-2,6-sialyltransferase 2)
- ITGAE (integrin subunit alpha E)
- HERPUD1 (homocysteine inducible ER protein with ubiquitin like domain 1)
- IARS2 (isoleucyl-tRNA synthetase 2, mitochondrial)
- CCNB1 (cyclin B1)
- MRPS2 (mitochondrial ribosomal protein S2)
- POLR2I (RNA polymerase II subunit I)
- PCNA (proliferating cell nuclear antigen)
- ZNF586 (zinc finger protein 586)
- CAPNS1 (calpain small subunit 1)
- PEG10 (paternally expressed 10)
- AURKB (aurora kinase B)
- LRPAP1 (LDL receptor related protein associated protein 1)
- TLCD3A (TLC domain containing 3A)
- SNRPF (small nuclear ribonucleoprotein polypeptide F)
- LOC124907782 (dual specificity protein phosphatase 22)
- COX6B1 (cytochrome c oxidase subunit 6B1)
- ELAVL3 (ELAV like RNA binding protein 3)

Gene list: CRCGN010_HEPG2_24H:D22
tris(1,3-dichloro-2-propyl) phosphate 4.97 um perturbation at 24 h in HEPG2 (Carcinogenome)
